Organism: Homo sapiens
Source: Harmonizome dataset CM4AI KOLF21J CRISPRi Gene Perturbation Atlas
Set type: gene perturbation
Association: gene-gene perturbation associations by differential expression of gene A following perturbation of gene B
Measurement: gene expression by RNA-seq

Increased expression (200):
ELFN2, LRRC31, OLFM4, CXCL13, MGAT4D, CD52, OR2AJ1, RIMBP2, GATA4, COL15A1, ZPLD1, DGCR6, OPRK1, C2orf80, LMNTD1, SPMIP10, ACTL10, KCNK9, REN, SLC28A3, MSX1, FGF21, OR51B5, CLEC12A, ELF5,
HLX, HNF4A, FOXD2, GJA9, TAS2R5, TAS2R9, ARK2N, ADTRP, FGD2, PRG2, CXCL2, OTUD6A, ANKRD34A, SLC9C2, CABP4, LIM2, C19orf67, GYPB, PDZD9, CELA3B, MUC1, NANOS2, PTGER1, CELF6, IGFL2,
WDR87, GLRA3, TMEM276-ZFTRAF1, OTOF, GBP6, KIF13B, CLDN11, TCERG1L, RD3, SPRR2F, TAF9B, H2BC1, SLURP2, SPMIP1, LINC02268, NHERF4, SPMIP3, TMA7B, TMEM270, CIROP, JAML, PLCZ1, CEACAM8, MUSTN1, DLK1,
MOV10L1, GDF9, HAL, SBSN, MYH13, NPIPB9, CXCL16, CDC42BPB, F3, UGT1A10, OR1C1, MYPN, XKR3, SPATA25, C1QA, C15orf62, HTR3D, TMEM235, PROK1, TSPYL6, NSD1, PLEKHS1, DLX3, PRH2, HSPB9,
SCN1B, SUN1, OR14A16, SLC38A8, KCNH3, EIF3CL, GCOM1, IFNK, FRMPD2, FNDC9, TF, NIM1K, FBXO47, RGCC, IL1A, CGB2, EPGN, TRIM50, NPBWR1, TBC1D10C, ESYT1, CXCR6, SLC36A3, EHF, PTPN20,
ZNF541, OXGR1, PPP1R3G, MYL3, FXYD4, MEIG1, GJC2, RNASE6, OR6J1, WNT10B, MPP4, CCDC70, CRYAA, EEF1A2, GALR2, NPY2R, ATOH1, BTG4, CFI, DBH, KCNK16, KCNK15, PSG3, IRX1, PLCD4,
CACNG3, GPD1, PFN4, INTS7, ZFC3H1, HDAC6, TRAPPC9, IL4R, TMTC4, PADI2, RCC1L, KY, TRIM7, FRMD3, SLU7, DCAF11, NUP58, SEC63, SDK2, MAP2K2, KANK2, AKTIP, STK16, VAV2, GANAB,
NECAP1, MBD3, GRB2, CUL3, UQCC3, KCNE3, VHL, KHDRBS1, MAST3, ACAT2, TFR2, DCLRE1B, CORO2B, ATXN2L, PRRT1, TTBK2, SACK1H, NAT9, EIF4EBP1, SORT1, ISCU, HDAC2, RBM34, NPIPB5, PSMD9

Decreased expression (117):
RRAGD, KCNAB1, NUS1, SHISA3, MAP2K1, INPP5F, GPRC6A, FKBP6, OLA1, ITIH2, HHEX, LIMD1, GAD2, BAK1, PIK3CB, IFI27, NRG2, HNRNPUL2, ITPR2, ANXA9, PTK6, ZAN, SCIMP, SLC6A18, CCM2L,
IGFL4, PCDHA4, AXDND1, C8orf48, NUBP2, LRRC56, KCNJ4, SLC30A6, C11orf86, GMFG, CRX, A1CF, SLC34A2, PCDH17, MCAM, CTBP1, CCDC27, KAT6A, CNGB3, C20orf144, MDGA1, ANO4, VAV1, ROPN1L, LHX2,
BCL2L15, POLR1G, BHMT, MCM3AP, CLIC2, TMEM47, FZD1, NGB, PRRX1, EIF5A2, MAEL, AKR1B15, DAND5, GAB3, TTC23L, PELI1, CYP39A1, ZNF684, TBPL2, PCBP1, KLHL32, B3GALNT1, TBC1D10B, CACNA1A, SHD,
IDUA, ATXN7L1, C5, HSD17B12, MORF4L1, EIPR1, ZNHIT2, SRPRB, FAM229A, LAMP1, RBBP7, UBE2QL1, LYN, RGP1, TTPA, CYP7B1, MYCBP2, CNTN2, NABP1, HPDL, PREB, IFFO2, PNMA3, ASTN2, CEP15,
ERBB4, TBC1D7-LOC100130357, TBKBP1, TMPRSS11D, LDHAL6A, OSBPL5, OPN3, RPGR, NSUN7, SELENOK, CPNE8, FN3KRP, TMX4, CDK17, IFT54, LHPP, CA8

Gene set: CEP85
centrosomal protein 85kDa. This gene encodes a protein that belongs to the centrosome-associated family of proteins. The centrosome is a subcellular organelle in the animal cell that functions as a microtubule organizing center and is involved in cell-cycle progression. Alternate splicing results in multiple transcript variants. [provided by RefSeq, Jul 2013] (NCBI Entrez Gene Database, 64793)
